Organism: Homo sapiens
Source: Enrichr library LINCS L1000 Chem Pert
Set type: genes differentially expressed after treatment with a drug or compound
Resource: https://clue.io/

Up-regulated or higher (97):
AASS, ACSBG1, ACTG1, AKR1A1, AKR1B1, ANGPTL2, ANKRA2, ANXA11, AP1M2, AP2S1, APMAP, APOE, ARHGAP28, ARPC2, ASGR2, ASIC2, ASXL2, ATG9A, ATP11A, ATP2B1, BAHCC1, BAP1, BATF, BLTP1, C1QA,
C1QB, CA12, CACNG4, CACNG5, CALM1, CALU, CAPN9, CAPZA2, CCL18, CCL19, CCR9, CD207, CDC14B, CDC40, CENPS, CEP131, CEP85, CIB2, COL1A1, COPZ2, CREB1, CTBP2, DKK3, DNAI2, DNASE1L1,
DSG2, EDEM3, EDRF1, FAM149B1, FDFT1, FGF5, GABRB3, GAS2, GNAT1, GNB2, GPX2, GULP1, HCN2, HEBP1, HLA-DRA, HLF, HLTF, HNF4G, HNRNPAB, HOMER2, JPT2, LRRC14, NALF2, NAXD, NFATC3,
NOX4, NUDT21, P4HTM, PNMA2, POP4, PPIL2, R3HDM4, RAC2, RAD51C, RBMX, REG1CP, REX1BD, RFC5, RNH1, SH3BP5, SORBS3, SZRD1, TCERG1, TSC22D3, TSPAN3, UBE2J1, VAV3

Down-regulated or lower (33):
ADCY9, AGFG2, ALDH9A1, ALDOA, ANKRD12, ATXN7L1, CGREF1, CLEC1B, CLOCK, CRY2, CYP1A2, DBH, DYNC1LI2, FHL1, GFPT1, GPAA1, ITGB3, ITM2B, KAZN, LOX, MTA1, NPBWR2, NR0B1, NR0B2, NRAS,
OXCT1, PLCB3, PLSCR2, PMPCA, PROS1, PTK2B, SGF29, SNHG20

Set: CPC016 HT29 6H-vincristine sulfate-10.0
